# PF-00562151-00-5922

Organism: Homo sapiens
Source: Harmonizome dataset CMAP Signatures of Differentially Expressed Genes for Small Molecules
Set type: small molecule perturbation
Association: gene-small molecule associations by differential expression of gene following small molecule perturbation
Measurement: gene expression by microarray

Increased expression (99):
PRB3, DRD2, KCNJ12, NACAD, CNTNAP2, CCT6B, FAM131B, RS1, TRIO, SERPINB3, TINAGL1, TFEB, DEPP1, NCOA2, CIDEB, SPATA6, APOM, RABGAP1L, CDC14A, MRPS18C, TMEM53, ULK2, SEMA3F, APOLD1, GPER1,
KCNN2, FBXO31, NEBL, KRT17, GALK1, HIC2, ZNF76, BCL6, MAGI1, MTCL2, STAG3, NCOR2, MAPRE2, GRIK2, IFT70A, ARNT, STEEP1, INPP5J, CDK18, HCFC1R1, GNAS, GAD2, PBXIP1, CABYR, TLX2,
CHRNA10, GSTCD, SCN9A, C1orf56, AKR7A3, MUC5AC, STOML1, NOVA1, TOM1, RPLP2, OR7E47P, GABRR2, EVI5, NR4A1, ZNF767P, CNNM2, SPOCK2, CRYBG2, PDE4DIP, BTRC, ACADS, EZH1, TTLL3, CD34, DGKA,
MAGEF1, ADGRB2, ELK4, WFDC2, FGFR1, FBXO22, CCDC106, TRIM14, NPRL3, GPR4, TTC22, HPS1, MYO9B, HLCS, CDK10, PRAF2, LRRK1, HEG1, RUNX1, TFPI, H2BC17, UNC45A, NFYA, RPL23AP32

Decreased expression (99):
- ADAM23 (ADAM metallopeptidase domain 23)
- AGBL3 (AGBL carboxypeptidase 3)
- AMDHD2 (amidohydrolase domain containing 2)
- ANKRD55 (ankyrin repeat domain 55)
- ANKRD7 (ankyrin repeat domain 7)
- APH1B (aph-1B gamma-secretase subunit)
- ARID5A (AT-rich interaction domain 5A)
- ASAP1-IT1 (ASAP1 intronic transcript 1)
- ASTN1 (astrotactin 1)
- ATG10 (autophagy related 10)
- BAAT (bile acid-CoA:amino acid N-acyltransferase)
- BRINP2 (BMP/retinoic acid inducible neural specific 2)
- BTF3P12 (basic transcription factor 3 pseudogene 12)
- C22orf46P (chromosome 22 open reading frame 46, pseudogene)
- C8orf44 (chromosome 8 putative open reading frame 44)
- CACNG1 (calcium voltage-gated channel auxiliary subunit gamma 1)
- CAMKMT (calmodulin-lysine N-methyltransferase)
- CATR1 (CATR tumorigenicity conversion 1)
- CD82 (CD82 molecule)
- CEP295 (centrosomal protein 295)
- COX6A2 (cytochrome c oxidase subunit 6A2)
- CPAP (centrosome assembly and centriole elongation protein)
- CRLF1 (cytokine receptor like factor 1)
- CWF19L1 (CWF19 like cell cycle control factor 1)
- CYP17A1 (cytochrome P450 family 17 subfamily A member 1)
- CYP7B1 (cytochrome P450 family 7 subfamily B member 1)
- DES (desmin)
- DOCK3 (dedicator of cytokinesis 3)
- ENOX1 (ecto-NOX disulfide-thiol exchanger 1)
- ENTPD7 (ectonucleoside triphosphate diphosphohydrolase 7)
- EXO5 (exonuclease 5)
- FLJ20712 (uncharacterized FLJ20712)
- GJA8 (gap junction protein alpha 8)
- GPR19 (G protein-coupled receptor 19)
- HSF2BP (heat shock transcription factor 2 binding protein)
- IL17RB (interleukin 17 receptor B)
- IL32 (interleukin 32)
- IQSEC2 (IQ motif and Sec7 domain ArfGEF 2)
- KCNS1 (potassium voltage-gated channel modifier subfamily S member 1)
- KERA (keratocan)
- KL (klotho)
- KMT5A (lysine methyltransferase 5A)
- LEFTY1 (left-right determination factor 1)
- LIME1 (Lck interacting transmembrane adaptor 1)
- LMNB1 (lamin B1)
- LOC257152
- MAGEA10 (MAGE family member A10)
- MAGOH2P (mago homolog 2, pseudogene)
- MED31 (mediator complex subunit 31)
- MEGF8 (multiple EGF like domains 8)
- MFHAS1 (multifunctional ROCO family signaling regulator 1)
- MS4A6A (membrane spanning 4-domains A6A)
- MTNAP1 (mitochondrial nucleoid associated protein 1)
- MYOZ3 (myozenin 3)
- NAALAD2 (N-acetylated alpha-linked acidic dipeptidase 2)
- NOL6 (nucleolar protein 6)
- NPIPB15 (nuclear pore complex interacting protein family member B15)
- NPM3 (nucleophosmin/nucleoplasmin 3)
- NR3C2 (nuclear receptor subfamily 3 group C member 2)
- ODF2 (outer dense fiber of sperm tails 2)
- OXCT2 (3-oxoacid CoA-transferase 2)
- P2RY6 (pyrimidinergic receptor P2Y6)
- PALM (paralemmin)
- PEX26 (peroxisomal biogenesis factor 26)
- PF4V1 (platelet factor 4 variant 1)
- PMCH (pro-melanin concentrating hormone)
- PNPLA3 (patatin like domain 3, 1-acylglycerol-3-phosphate O-acyltransferase)
- PRF1 (perforin 1)
- PTCH2 (patched 2)
- RAB3IL1 (RAB3A interacting protein like 1)
- RAVER2 (ribonucleoprotein, PTB binding 2)
- RPL23AP53 (ribosomal protein L23a pseudogene 53)
- RPRM (reprimo, TP53 dependent G2 arrest mediator homolog)
- S100B (S100 calcium binding protein B)
- SEC61A2 (SEC61 translocon subunit alpha 2)
- SELL (selectin L)
- SEMA3E (semaphorin 3E)
- SEMA4A (semaphorin 4A)
- SLC7A7 (solute carrier family 7 member 7)
- SPTBN5 (spectrin beta, non-erythrocytic 5)
- STK32B (serine/threonine kinase 32B)
- STXBP5L (syntaxin binding protein 5L)
- TADA2A (transcriptional adaptor 2A)
- TCP10L (t-complex 10 like)
- TCP11 (t-complex 11)
- TEC (tec protein tyrosine kinase)
- THNSL2 (threonine synthase like 2)
- TNN (tenascin N)
- TRAC (T cell receptor alpha constant)
- TRMT9B (tRNA methyltransferase 9B (putative))
- UGT2B28 (UDP glucuronosyltransferase family 2 member B28)
- XRCC3 (X-ray repair cross complementing 3)
- ZNF254 (zinc finger protein 254)
- ZNF428 (zinc finger protein 428)
- ZNF480 (zinc finger protein 480)
- ZNF516 (zinc finger protein 516)
- ZNF667 (zinc finger protein 667)
- ZNF702P (zinc finger protein 702, pseudogene)
- ZNF749 (zinc finger protein 749)
